RABIF
Homo sapiens, CM4AI KOLF21J CRISPRi Gene Perturbation Atlas, Harmonizome

Up-regulated genes (245):
ABCA4 ACACA ACKR1 ACSM4 ADAM22 ADAMTS5 ADAMTS7 ADAP1 ADI1 AGPAT4 APOA2 AQP1 AQP6 ART1 ASCL1 ASCL3 ATOH8 ATP10A ATP5MGL BFSP2 C1QL2 C2orf78 CACNG7 CALML4 CAMK2A
CAPNS2 CARD6 CARMIL1 CATSPERD CCDC27 CCDC82 CCNB3 CD79A CD80 CDH8 CFAP65 CFB CLDN5 CLDN9 CLEC1A CNBD2 CNGB1 COPZ2 COQ4 CPE CPSF6 CRHR1 CSNK2A3 CST5 CSTL1
CTSV CX3CL1 CXCL2 DBX2 DEFB107B DEFB109B DMRTC1B DNAH11 DNAJC22 DSEL DYDC1 EGLN2 EMSY EOMES ETFA ETNPPL ETV3L EXTL1 F5 FAM131C FAM193B FAM240C FBXL22 FLOT1 GCM2
GH1 GJB1 GLUD2 GP5 GPD1 GPR132 GSTT4 GTSF1 HAAO HAPLN3 HBD HCRTR1 HEATR9 HLF HRH4 HSD3B7 IKBKB IL16 INA INSYN1 ITK JAGN1 KIFC3 KLF1 KLHL1
KLK11 KRT39 LAX1 LCN12 LGR5 LINGO1 LMF2 LMX1B LOC114841035 LOC122319696 LRRC25 LRRC43 LRTM1 MAGEA2B MAGEB3 MAML1 MAML3 MAPK8IP2 MCCD1 MCHR1 MCTP2 MFAP5 MPP4 MPPED1 MROH2B
MRPS27 MS4A15 MUC5B NAA11 NANOS2 NBPF11 NCR1 NNMT NOTCH1 NOTCH2NLB NPBWR1 NRGN NRSN1 NUDT22 NYAP2 OCM OR2AG1 OR2B6 OR52P1 OR56A3 OR5A1 OXSR1 PATL2 PAX9 PCDHAC2
PCDHGA1 PCDHGB3 PDSS2 PGR PIP4K2A PIWIL3 PLA2G2C PLA2G4B PLA2G4E PLCD4 PLIN1 POTEC PPP1R3A PRG2 PRH2 PROK1 PRR29 PRSS33 PRSS55 PSMA8 PSMC3IP PSTPIP1 PTPRC RAP1A RAPSN
RFX2 RGCC RHEX RIC8B RLBP1 RNF10 RNF224 RNF6 RRAD S100A12 SAMD11 SCGN SEMA3D SHC4 SHCBP1L SHOC2 SIX1 SLC22A13 SLC23A3 SLC25A45 SLC35G6 SLC36A2 SLC39A12 SLC5A8 SLC9C2
SMIM14 SORBS1 ST8SIA3 STOML3 SULT6B1 SYCE1L SYP TARBP1 TBPL2 TBX22 TCEANC2 TEX29 TGM5 THEMIS TM2D1 TMEM151A TMEM86A TNK1 TREML1 TRHDE TRUB2 TSHB TSR3 TTYH1 UBXN2B
UCP1 UNC13C UPK3BL2 USP10 VAMP7 VCX3B VIT VN1R1 WDFY4 WDR20 WFDC13 ZC3H12D ZMYND15 ZNF239 ZNF304 ZNF467 ZNF524 ZNF575 ZNF98 ZSCAN4
